# L-Eflornithine (monohydrochloride)_HEC-1-A

Organism: Homo sapiens
Source: Harmonizome dataset Tahoe Therapeutics Tahoe 100M Perturbation Atlas
Set type: drug perturbation
Association: gene-drug perturbation associations by differential expression of gene following drug perturbation
Measurement: gene expression by RNA-seq

L-Eflornithine (monohydrochloride) perturbation in HEC-1-A cell line (Tahoe Therapeutics)

Increased expression (100):
ASPH, DCBLD2, ENO1, PRELID2, AHNAK, PAX8, HSP90AB1, LDHA, PSD3, POTEF, ALCAM, ITGB8, GBE1, MYH9, OSBPL10, ANKRD36, PKM, SVIL, ANXA2, MKI67, APP, ACTG1, CD44, ITGA3, SIPA1L3,
TPM4, RAD51B, LAMC2, AGAP1, RBMS3, LPP, KRT7, ECT2, SEPTIN9, LIMCH1, MACF1, LRBA, BRIP1, APLP2, CTNNA1, VCAN, PPP1R15A, MYOF, TBL1XR1, HSP90B1, EGFR, PATJ, DLC1, LRRFIP1, IGFBP3,
IGF2BP2, TRIO, HMGA2, UBC, P4HA1, BPTF, FNIP1, SETD5, SET, FLNB, FNDC3B, EZR, TOP2A, SPTBN1, HELZ, MACC1, PICALM, TTC3, UACA, FNBP1L, TBC1D5, CREB5, ZFP36L1, IQGAP1, CANX,
WWC1, HNRNPU, ASH1L, UBE2E2, BBX, SRRM2, DIAPH3, RACK1, H1-0, NPM1, ANXA1, TBC1D22A, ERC1, TANC2, ANXA3, CD2AP, LAMC1, LAMA4, FHIT, SYNE2, DARS1, ITPR3, RPL3, ERBIN, GAPDH

Decreased expression (100):
- RPL35A (ribosomal protein L35a)
- RPS19 (ribosomal protein S19)
- TPT1 (tumor protein, translationally-controlled 1)
- RPLP1 (ribosomal protein lateral stalk subunit P1)
- RPL31 (ribosomal protein L31)
- RPL9 (ribosomal protein L9)
- TMSB10 (thymosin beta 10)
- RPLP2 (ribosomal protein lateral stalk subunit P2)
- RPL32 (ribosomal protein L32)
- RPS15 (ribosomal protein S15)
- RPL11 (ribosomal protein L11)
- RPL37A (ribosomal protein L37a)
- RPL36 (ribosomal protein L36)
- HSP90AA1 (heat shock protein 90 alpha family class A member 1)
- HNRNPH1 (heterogeneous nuclear ribonucleoprotein H1)
- RPS21 (ribosomal protein S21)
- RPL23 (ribosomal protein L23)
- RPL26 (ribosomal protein L26)
- EGR1 (early growth response 1)
- RPL35 (ribosomal protein L35)
- RPL19 (ribosomal protein L19)
- RPL38 (ribosomal protein L38)
- RPS10 (ribosomal protein S10)
- RPL12 (ribosomal protein L12)
- RPS23 (ribosomal protein S23)
- TUBB4B (tubulin beta 4B class IVb)
- RPS25 (ribosomal protein S25)
- RPL30 (ribosomal protein L30)
- DHRS2 (dehydrogenase/reductase 2)
- NDFIP1 (Nedd4 family interacting protein 1)
- RPS16 (ribosomal protein S16)
- EIF1 (eukaryotic translation initiation factor 1)
- RPS27A (ribosomal protein S27a)
- RPL28 (ribosomal protein L28)
- RPS29 (ribosomal protein S29)
- SREK1 (splicing regulatory glutamic acid and lysine rich protein 1)
- RPS17 (ribosomal protein S17)
- RPS13 (ribosomal protein S13)
- RPS6 (ribosomal protein S6)
- RPS12 (ribosomal protein S12)
- UQCRB (ubiquinol-cytochrome c reductase binding protein)
- RPL17-C18orf32 (RPL17-C18orf32 readthrough)
- VIM (vimentin)
- RPL27 (ribosomal protein L27)
- POLR2A (RNA polymerase II subunit A)
- RPS24 (ribosomal protein S24)
- PPP2CA (protein phosphatase 2 catalytic subunit alpha)
- HLA-C (major histocompatibility complex, class I, C)
- RPL34 (ribosomal protein L34)
- RPL5 (ribosomal protein L5)
- LMNA (lamin A/C)
- RPS11 (ribosomal protein S11)
- PNISR (PNN interacting serine and arginine rich protein)
- RRBP1 (ribosome binding protein 1)
- COX6B1 (cytochrome c oxidase subunit 6B1)
- GUK1 (guanylate kinase 1)
- SEC61G (SEC61 translocon subunit gamma)
- TAX1BP1 (Tax1 binding protein 1)
- DHX9 (DExH-box helicase 9)
- UBE2B (ubiquitin conjugating enzyme E2 B)
- RPL7A (ribosomal protein L7a)
- RPS8 (ribosomal protein S8)
- RPL36A (ribosomal protein L36a)
- MTCH1 (mitochondrial carrier 1)
- TCF25 (TCF25 ribosome quality control complex subunit)
- TNRC6A (trinucleotide repeat containing adaptor 6A)
- COXFA4 (cytochrome c oxidase associated subunit FA4)
- RPL37 (ribosomal protein L37)
- MYL12B (myosin light chain 12B)
- UQCRQ (ubiquinol-cytochrome c reductase complex III subunit VII)
- COX4I1 (cytochrome c oxidase subunit 4I1)
- TMEM165 (transmembrane protein 165)
- UBQLN1 (ubiquilin 1)
- SEC62 (SEC62 preprotein translocation factor)
- NOP53 (NOP53 ribosome biogenesis factor)
- CKS2 (CDC28 protein kinase regulatory subunit 2)
- TMEM167A (transmembrane protein 167A)
- ACSL3 (acyl-CoA synthetase long chain family member 3)
- MYL12A (myosin light chain 12A)
- NDUFA1 (NADH:ubiquinone oxidoreductase subunit A1)
- ATP1B3 (ATPase Na+/K+ transporting subunit beta 3)
- DDX5 (DEAD-box helicase 5)
- ATF4 (activating transcription factor 4)
- CELF1 (CUGBP Elav-like family member 1)
- SELENOK (selenoprotein K)
- CCL20 (C-C motif chemokine ligand 20)
- RPS20 (ribosomal protein S20)
- POMP (proteasome maturation protein)
- QRICH1 (glutamine rich 1)
- MAP3K2 (mitogen-activated protein kinase kinase kinase 2)
- GORASP2 (golgi reassembly stacking protein 2)
- RAN (RAN, member RAS oncogene family)
- ATP5F1E (ATP synthase F1 subunit epsilon)
- LAMTOR5 (late endosomal/lysosomal adaptor, MAPK and MTOR activator 5)
- SVIP (small VCP interacting protein)
- TMEM41B (transmembrane protein 41B)
- GPX4 (glutathione peroxidase 4)
- CLCC1 (chloride channel CLIC like 1)
- GSTP1 (glutathione S-transferase pi 1)
- LITAF (lipopolysaccharide induced TNF factor)
